# Genes Down-Regulated In 4-Deoxypyridoxine Treated STHdhQ111 Vs Control GSE129143

Organism: Homo sapiens
Source: Enrichr library HDSigDB Human 2021
Set type: gene signatures collected for Huntington's disease research
Resource: https://www.hdinhd.org/

Genes (976):
AACS, AAK1, AAR2, ABCA2, ABCA3, ABCA9, ABCB10, ABCC5, ABHD2, ABL1, ABL2, ABLIM1, ABTB2, ACACA, ACLY, ACO1, ACOX1, ACTL6A, ACTR1B, ADAM17, ADCY9, ADD3, ADGRL3, ADNP, ADNP2,
AFDN, AFF1, AFF4, AGL, AGO1, AGO2, AHCTF1, AHNAK, AKAP11, AKAP12, AKAP13, ALDH3A2, ALG1, ALG1L2, ALMS1, ALS2, AMMECR1, AMOT, ANAPC1, ANKHD1, ANKHD1-EIF4EBP3, ANKIB1, ANKRD52, ANKS1A, ANLN,
ANO6, ANTXR2, AP1B1, AP2A2, AP2B1, AP3D1, AP4E1, APC, AQR, ARCN1, ARFGAP2, ARFGEF2, ARHGAP1, ARHGAP19, ARHGAP21, ARHGAP23, ARHGAP28, ARHGAP31, ARHGAP35, ARHGEF11, ARHGEF12, ARHGEF17, ARHGEF18, ARHGEF40, ARID1A,
ARMH3, ARNT, ARNT2, ARRB1, ARRDC4, ARSB, ASAP2, ASCC2, ASH1L, ASPM, ASXL1, ASXL2, ATG13, ATG14, ATG16L1, ATG2A, ATG2B, ATL3, ATM, ATP11A, ATP13A3, ATP2A2, ATP6V0A1, ATP6V0A2, ATP6V1A,
ATP7A, ATP8B2, ATP9B, ATRN, ATXN1L, AXIN1, BACH1, BAG6, BAHCC1, BAZ1B, BAZ2A, BBS9, BCAS3, BCL2L13, BCOR, BCORL1, BCR, BDP1, BICD2, BID, BIRC6, BNC2, BPTF, BRD2, BTBD7,
BUB1B, C2CD3, CABIN1, CACHD1, CACUL1, CAD, CAMK1D, CAMSAP1, CAMSAP2, CAND1, CAP1, CAPN10, CAPRIN1, CASC3, CASKIN2, CASP9, CASTOR2, CASTOR3P, CBL, CBX5, CCDC186, CCDC93, CCNJ, CCNY, CDAN1,
CDC42BPA, CDK12, CDK13, CDON, CDS2, CELF1, CEMIP2, CEP104, CEP170, CEP350, CERT1, CHD3, CHD4, CHD8, CHD9, CHERP, CHMP4C, CHTF8, CIC, CKAP5, CKLF, CLASP1, CLCN5, CLEC16A, CLINT1,
CLIP1, CLTC, CMIP, CMTM4, CNOT1, COG3, COPA, COPG1, CPD, CPLANE1, CPSF1, CPT1A, CREB3L2, CRKL, CRY2, CRYBG1, CTDSP2, CTIF, CTNNB1, CTNND1, CTR9, CTTN, CYB5B, CYB5D1, CYFIP1,
CYTH3, DAG1, DCAF1, DCAF7, DDB1, DDHD2, DDI2, DDR2, DDX19A, DDX19B, DDX23, DDX46, DDX6, DENND4C, DEPDC5, DERPC, DFFA, DGCR2, DGCR8, DHX30, DHX9, DIAPH1, DICER1, DIDO1, DIP2A,
DIP2B, DLG5, DLST, DNAJC13, DNAJC16, DNAJC3, DNAJC5, DNM2, DNMBP, DNMT1, DOCK1, DOCK5, DOCK9, DOP1A, DOT1L, DROSHA, DSP, DST, DSTYK, DUSP11, DYNC1H1, DYNC2H1, DYSF, E2F7, EAF1,
EDC4, EDEM3, EFR3A, EFTUD2, EIF2AK1, EIF2AK3, EIF4EBP2, EIF4G1, ELAC2, ELOVL6, ELP1, EME2, EML4, EML6, EP300, EP400, EPB41L2, EPG5, EPS8, ERC1, ERC2, ERCC3, ESCO1, ESPL1, ETS1,
ETV3, ETV6, EXOC3, EXOC6B, EXOSC10, F8, FAF2, FAM120C, FAM13B, FAM168B, FAM76A, FAM91A1, FAN1, FANCM, FARP1, FARP2, FASN, FAXC, FBN1, FBN2, FBXL18, FBXO10, FBXW8, FHIP2A, FKBP15,
FLCN, FLII, FLNA, FLNB, FLNC, FNDC3B, FOXK1, FOXK2, FRYL, FUBP3, FUS, FZD5, FZD6, GABPA, GABPB2, GAK, GALC, GALNT4, GALNT7, GANAB, GAPVD1, GARRE1, GBE1, GBF1, GCC1,
GCN1, GGA2, GIGYF2, GLE1, GLI3, GLT8D2, GLYR1, GMFB, GOLM1, GON4L, GOSR1, GOSR2, GPALPP1, GPAM, GPD1L, GPD2, GPR107, GSE1, GSK3B, GTF2I, GTF3C2, GTF3C4, GUSB, GXYLT1, GXYLT2,
HCFC1, HDLBP, HEATR5B, HECTD1, HECTD3, HECTD4, HERC1, HERC2, HIF1AN, HIP1, HIPK1, HIPK2, HIVEP1, HJURP, HMBOX1, HMGCR, HMGXB3, HSPG2, HTT, HUWE1, IBTK, ICMT, IFFO2, IFT122, IGF2BP3,
IGF2R, IGHMBP2, IL17RD, ILF3, IMP4, INPPL1, INTS14, INTS3, IPO9, IQGAP1, IQGAP3, IRGQ, IRS1, ITPR3, ITPRIPL2, ITSN1, ITSN2, JADE2, JMJD1C, JMY, KANK1, KAT6A, KCTD10, KCTD20, KDM2A,
KDM3A, KDM3B, KDM5C, KDM5D, KDSR, KIAA0232, KIAA1671, KIDINS220, KIF13B, KIF14, KIF1B, KIF24, KIF3B, KIF3C, KIF4A, KIF4B, KIF5B, KIRREL1, KLF10, KLF11, KLF13, KLHDC10, KLHL11, KLHL18, KLHL20,
KNL1, KNTC1, KPNA1, KPNA6, KPNB1, L3MBTL2, LANCL3, LARP4, LCOR, LDLR, LIG3, LIG4, LIMCH1, LIN54, LIPA, LMAN2, LMBRD2, LMNB2, LMTK2, LOXL4, LPGAT1, LPIN1, LRBA, LRCH3, LRP1,
LRP6, LRPPRC, LRRK1, LRRK2, LTN1, LUZP1, LYST, MACF1, MADD, MAML1, MAN1A2, MAN1B1, MAP1A, MAP3K3, MAP3K4, MAP3K7, MAP4K4, MAPK14, MAPK6, MAPKAP1, MAST2, MAST4, MBD1, MBNL3, MBTPS1,
MCM2, MCM3AP, MCM5, MCM9, ME2, MED12, MED13, MED13L, MED14, MED17, MED22, MEF2D, MFAP3, MFN2, MGAT3, MIDEAS, MIEF1, MIMS1, MINK1, MLEC, MLST8, MLXIP, MMAB, MON1B, MON2,
MPDZ, MRS2, MRTFB, MTA2, MTCL1, MTCL2, MTMR1, MTMR12, MTMR3, MTMR4, MTMR9, MTOR, MYH10, MYO10, MYO18A, MYO1C, MYO1E, MYO5A, MYO9B, MYOF, NAGPA, NATD1, NBAS, NBEA, NCAPD2,
NCAPD3, NCAPG2, NCBP1, NCKAP1, NCOA2, NCOA3, NCOA5, NCOA6, NCOR2, NDE1, NDST1, NEK9, NEMP1, NEO1, NFKB1, NFRKB, NHLRC2, NIBAN2, NIPBL, NNT, NOL10, NOL9, NOPCHAP1, NOTCH2, NPAT,
NPLOC4, NR2C2, NRF1, NSD2, NSF, NT5DC3, NUDCD3, NUMB, NUP107, NUP133, NUP153, NUP160, NUP188, NUP205, NUP214, NUP50, NUP98, NVL, NYNRIN, OGFOD1, OPA1, OSBP, OSBPL11, OSBPL2, OTUD7B,
OXSR1, PACS2, PAK2, PALM2AKAP2, PANK3, PARD3, PARVA, PAXIP1, PCDH19, PCDHGB7, PCDHGC3, PCNT, PCSK7, PCYT1A, PCYT1B, PDCD6IP, PDP2, PDPK1, PDPK2P, PDPR, PDS5B, PDXDC1, PDXDC2P, PEAK1, PEX26,
PGGT1B, PHACTR4, PHC3, PHF3, PHF8, PHLDB1, PHRF1, PI4KA, PIK3C2A, PIK3C3, PIK3CB, PIK3R3, PIK3R4, PIP4K2B, PIP5K1C, PITPNB, PITRM1, PKD1, PKN2, PKP4, PLEC, PLEKHH2, PLXNA2, PLXNB2, PMM2,
PMPCA, POC1B-GALNT4, POLA1, POLE, POLR1A, POLR2A, POLR3A, POLR3B, POT1, POU2F1, PPAT, PPFIA1, PPFIBP1, PPM1F, PPM1L, PPP1R13B, PPP2R1B, PPP4R1, PPP6R3, PPTC7, PRDM2, PRDM4, PRKX, PRKY, PRPF19,
PRPF4, PRPF8, PRR14L, PRRC2A, PRRC2B, PRRC2C, PRRG4, PSMD2, PSME3, PSME4, PTAR1, PTBP1, PTCD1, PTPN1, PTPN11, PTPN14, PTPN21, PTPRD, PTPRF, RAB11FIP3, RAB31, RAB3GAP1, RAB3GAP2, RAB43, RABGAP1,
RAD54L2, RAF1, RALGAPB, RANBP10, RAPGEF1, RAPGEF2, RAPGEF6, RASAL2, RBM15B, RBM41, RBM45, RBSN, RC3H1, REEP3, RFC1, RGP1, RIC1, RIPK1, RMND5A, RNF10, RNF216, RNF4, RNF40, RPA1, RPAP1,
RPRD2, RPTOR, RRM1, RRN3, RRN3P2, RTTN, RUBCN, RXRA, SAMD4A, SBF1, SBNO1, SCAF8, SEC14L1, SEC16A, SEC23B, SEC23IP, SEC24B, SEC24C, SEC24D, SEC31A, SECISBP2L, SEL1L, SENP1, SEPTIN11, SETD1A,
SETD1B, SETD7, SETX, SFSWAP, SGCD, SGPL1, SH3GL1, SH3PXD2A, SH3RF1, SIK2, SIPA1L3, SLAIN2, SLC11A2, SLC12A6, SLC20A1, SLC25A44, SLC36A1, SLC36A4, SLC38A2, SLC39A9, SLC41A1, SLC60A1, SLC6A6, SLF2, SLX4,
SMAD3, SMARCC1, SMCR8, SMG1, SMG5, SMG8, SMPD4, SMURF1, SNRNP200, SNTB2, SNX19, SNX27, SNX29, SNX29P2, SNX30, SNX9, SOS1, SOS2, SPECC1, SPECC1L, SPEN, SPG11, SPRING1, SPTAN1, SPTBN1,
SPTLC1, SRCAP, SREBF2, SRPRA, SRRM2, SRRT, SRSF1, SRSF2, STAG1, STARD4, STAT5A, STAT6, STK10, STK24, STK35, STK4, STON1, STON1-GTF2A1L, STRN, STT3B, STX17, SUFU, SUPT6H, SYNE1, SYNE2,
SYNE3, SYNJ1, TACC2, TADA2B, TAF1, TAF1L, TAF2, TANC1, TBC1D1, TBC1D14, TBC1D15, TBC1D20, TBC1D25, TBC1D9, TBCD, TBL1X, TBL1Y, TBL2, TEAD1, TEAD4, TEDC1, TEP1, TESK2, TET3, TGFBR2,
TGFBRAP1, TGOLN2, THRAP3, THSD7A, TIAM1, TIAM2, TIGAR, TIMM29, TIMP2, TJP1, TLE1, TLN1, TMEM127, TMEM131, TMEM164, TMEM170B, TMPPE, TNFAIP1, TNKS, TNPO1, TNPO2, TNRC18, TNRC6B, TNRC6C, TNS3,
TOB2, TOLLIP, TOM1, TOM1L2, TOPBP1, TOX4, TP53BP2, TRAF3, TRAK2, TRAM2, TRAPPC10, TRAPPC11, TRAPPC8, TRIO, TRIP12, TRPC4AP, TRPM7, TRRAP, TSC1, TSC2, TSTD2, TTF2, TTLL5, TTPAL, TUBGCP3,
TUBGCP6, TULP4, TXLNA, TXNDC11, TXNIP, UBA1, UBA2, UBAP2L, UBE3B, UBE3C, UBE4B, UBN1, UBQLN1, UBR1, UBR4, UBR5, UCK1, UGGT1, UGGT2, UHMK1, ULK1, UNC119B, UPF1, UPRT, URB2,
USF3, USP19, USP24, USP31, USP32, USP34, USP54, USP6, USP7, UTP20, UTRN, UVRAG, VASH2, VCL, VIRMA, VPS11, VPS13B, VPS13C, VPS13D, VPS26A, VPS26B, VPS26C, VPS33A, VPS35, VPS50,
VWA8, WASF2, WASHC2A, WASHC2C, WASHC5, WBP1L, WDFY3, WDHD1, WDR33, WDR47, WDR48, WDR6, WDR62, WDR7, WDR81, XPNPEP3, XPO5, XPO7, XRN1, XRN2, YY1AP1, ZBED4, ZBTB39, ZBTB40, ZC3H12C,
ZC3H7B, ZCCHC14, ZDHHC5, ZFYVE16, ZFYVE26, ZHX3, ZNF106, ZNF142, ZNF236, ZNF280B, ZNF282, ZNF407, ZNF507, ZNF526, ZNF608, ZNF609, ZNF646, ZNF664, ZNF687, ZNF827, ZSCAN25, ZSWIM4, ZSWIM8, ZW10, ZYG11B,
ZZEF1

Study: GSE129143
